Set: VU-0402605
Species: Homo sapiens
Database: Enrichr library LINCS L1000 Chem Pert Consensus Sigs
Set type: genes differentially expressed after treatment with a drug or compound
Resource: https://maayanlab.cloud/sigcom-lincs/#/Download

Up-regulated or higher (244):
ACKR3, ACP5, ACTC1, ADA2, ADIRF, ADRB2, AGTPBP1, AK4, ALCAM, ALDH5A1, AMPD3, ANO1, ANO3, ANXA1, ANXA3, ANXA6, AOC1, APOD, ARMCX1, ARNT2, ATP1A2, ATP1B3, ATP2A3, ATP2C2, ATP5F1C,
ATP8B1, AUTS2, AXL, B4GALT6, BASP1, BAZ2B, BBOF1, BDH2, BLNK, BLVRB, BPIFA1, BSG, C2CD2, C5AR1, CA2, CALB1, CAPRIN1, CCR1, CDC20, CEACAM5, CEACAM6, CHMP4A, CHST15, CLDN7, CLIC4,
CLMN, CNPY3, COL9A3, CORO1C, COTL1, CSF3R, CSTA, CTSC, CTSS, CTTN, CYBA, CYBB, CYP4B1, DACH1, DAZAP2, DIP2A, DIXDC1, DKK1, DKK3, DLD, DMXL2, DSE, DUSP5, EIF2S3, EIF5,
ELF3, ENO1, ERBB2, ERBB3, EREG, EYA1, FAM13A, FASN, FBN2, FBXW12, FCGRT, FCHSD2, FERMT1, FEZ1, FGFR1, FOSL2, FOXF1, FXYD3, FXYD5, G0S2, GALNT6, GATM, GDI2, GINS2, GNAS,
GPRC5A, GREM1, HAUS2, HBD, HDGFL3, HLA-DPB1, HMBS, HMGCS2, HMGN1, HSBP1, HSD11B1, HSPA8, IFRD2, IGFBP4, IL1A, INAVA, INHBA, INPP5A, ITPR3, IVNS1ABP, JPT1, KCNJ15, KL, KRT13, KRT18,
KRT19, KRT7, LAMB1, LAMC2, LASP1, LPL, LSP1, LTF, LYPLA1, MAGEA12, MAGEA3, MAGEA6, MAGED1, MANBA, MAP4K4, MARCKS, MAT2B, MB, MINK1, MLPH, MME, MN1, MORF4L2, MRPL15, MS4A6A,
MSMB, MTHFD1, MUC4, MUC5B, NANOG, NEBL, NLRP2, NPIPB3, NR4A2, OAZ1, PAN2, PBLD, PCP4, PDLIM4, PENK, PERP, PFKP, PGAM1, PGD, PGK1, PHLDA1, PIP, PITX1, PLAC8, PLEK2,
PLIN2, PRDX2, PRR11, PRUNE2, PSAP, PTBP3, PTPRE, QKI, RAB40B, RIN2, RUBCNL, S100A2, S100P, SCAF11, SCD, SCGB1A1, SCNN1A, SDCBP, SEC23A, SELENOT, SEMA5A, SEPHS1, SERHL2, SET, SLC15A2,
SLC1A1, SLC22A4, SLC25A37, SLC2A3, SLC38A2, SLC4A1, SLC7A7, SLCO4A1, SRC, STK10, STXBP2, TBC1D9, TFF1, TFPI2, TGIF1, TLR4, TMED10, TMEM260, TMPRSS4, TNIP1, TPBG, TPM4, TRAM1, TREM1, TSC22D1,
TSPAN1, TSPAN6, TSPAN8, TTN, UCP2, VAT1, VOPP1, VPS13C, WFDC1, WNT5B, YBX1, ZBTB20, ZFAND5, ZNF117, ZNF160, ZNF331, ZNF611, ZNF652, ZNF721

Down-regulated or lower (248):
A2M, ABCC4, ABHD4, ACSL4, ADGRF5, AHNAK, ALB, AMBP, ANGPTL8, ANOS1, APOB, APOC2, APOH, ARC, ARG1, ARHGAP29, ARHGEF3, ASPN, ATF5, AZGP1, BAMBI, BBOX1, BCAM, BRD2, BTG3,
C1R, C1S, C2, C3, C4BPA, CAST, CCL2, CCL8, CCN3, CCNB2, CD36, CD93, CDSN, CEBPB, CEBPZ, CFH, CFHR2, CHGA, CLEC2B, CLTB, CLU, CNDP2, CNOT4, COL15A1, COL3A1,
COL5A2, CP, CPE, CRABP1, CRYBG1, CXCL14, CXCL8, CYB5R1, DEFB1, DEGS1, DEPP1, DERA, DIO2, DIPK1A, DLX2, DLX5, DNAJA3, DNTTIP2, DSC1, DSG1, DUSP14, DYNC1LI1, EDNRB, EFEMP1, EFNA1,
EFNB2, EIF3G, ELP1, EMP1, ESR1, ETV5, F2, F2RL1, F5, FABP4, FAM3C, FAM8A1, FASTKD5, FGFR2, FGFR3, FKBP5, FSD1, GADD45A, GAL, GC, GGCT, GIMAP4, GIMAP6, GLA, GMPR,
GNAI1, GNG11, GPC3, GPER1, HAT1, HERC5, HERC6, HHEX, HMGCS1, HMOX1, HOMER1, HOPX, HP, HSD17B6, HSPA1A, IER2, IER5, IFI44L, IFI6, IFIT1, IFIT3, IGF2BP3, IGFBP2, IQGAP2, ITGA2B,
ITIH2, ITM2A, KANK1, KIF14, KIF1A, KLK5, KLK6, KLK7, KLK8, KRT2, KRT23, LAPTM4B, LGALS3, LIMS1, LMO3, LRIG1, LRRC17, LRRC8B, LYRM4, MAFB, MEF2C, MFAP3L, MFAP5, MFNG, MMP7,
MMP9, MOAP1, MRFAP1L1, MSH6, MTUS1, NAV3, NCALD, NCAM1, NDRG2, NFKBIA, NME3, NNMT, NQO2, NRN1, NT5E, NXF1, OAS3, OLFM1, OLFML2A, ORM1, OSBPL3, P2RX5, PCDH17, PDGFRL, PDLIM3,
PDPK1, PEG10, PHLDA2, PI3, PIN1, PIPOX, PLS3, PLXNC1, PMEL, PMP22, POLR2L, PPL, PRAME, PRG2, PSMD6, PTGER3, PTGER4, PTN, PWP1, QPCT, RGS16, RGS2, RGS5, RUNX1, RUNX3,
SCGB2A2, SCPEP1, SERPINC1, SERPIND1, SERPINF1, SERPING1, SFRP4, SGK1, SLC17A7, SLC25A44, SLC30A1, SLC39A14, SLC75A1, SLCO3A1, SPARCL1, SPINK2, SPRED2, SPRY1, SPTBN1, STK17A, STUB1, STX1A, SULT1C2, TBC1D4, TDO2,
TENM4, TFR2, TGFBR2, TGFBR3, THSD7A, TIE1, TLE1, TMEM204, TPO, TRIB2, TRIM2, TRPS1, TUBA4A, TUBB2A, TUFT1, UBN1, UTP11, VNN1, VTCN1, WT1, ZBTB16, ZCCHC2, ZNF24
